Organism: Homo sapiens
Source: Enrichr library Sciplex Drug Perturbation Signatures 2025
Set type: genes differentially expressed after treatment with a drug or compound
Resource: https://jaspar.elixir.no/

Up-regulated or higher (498):
ABCC1 ABCC3 ABL2 ACBD6 ACSL3 ACTG1 ACTN1 ACVR1 ADCY5 ADGRG6 ADISSP AGO2 AGPAT3 AGR2 AHNAK AK1 AKR1A1 ANKRD17 ANXA2 ANXA7 APP AREG ARFGEF3 ARHGAP11B ARHGAP12
ARHGAP35 ARHGAP5 ARL6IP5 ASAP1 ATIC ATL2 ATP1A4 ATP2B1 ATP5MC2 ATP9A ATXN1 ATXN10 ATXN2 BABAM2 BAIAP2L1 BDP1 BICD1 BLTP1 BMP7 BMPR1A BRD4 BRI3BP BRIP1 BTBD9 CA12
CABLES1 CACUL1 CADPS2 CALM2 CALR CAPN1 CAPN8 CASK CBX5 CCDC57 CCDC6 CCND1 CCNI CCT3 CD151 CD47 CDC25C CDYL2 CELSR1 CELSR2 CENPB CENPP CEP350 CFAP97D1 CGGBP1
CHD4 CHD7 CLDN7 CLSTN2 CLTC CNNM2 COBL COL18A1 COMMD10 COX4I1 CPSF2 CPT1A CSE1L CST3 CTCF CTSD CUEDC1 CUTA CYB561 CYBA CYP1B1 DAAM1 DCTN1 DDI2 DDX5
DDX56 DHRS7B DIAPH3 DIS3L2 DNM1 DSPP DST DTNA DYNC1H1 ECE1 EDEM3 EEF1A1 EEF2 EEIG2 EIF2AK4 EIF3A EIF3H EIF4G1 EIF4G3 ENSA EPRS1 ERC2 ERRFI1 ESRP1 EXOC4
EXT1 FAF1 FAM120A FAM217B FANCI FANCL FASN FAXDC2 FBXW11 FDPS FLNA FNBP4 FNDC3B FOXK1 FOXO3 FOXP1 FZR1 GANAB GAPVD1 GART GDE1 GDNF GINM1 GLYAT GMDS
GNA14 GNG12 GOLGB1 GOLM2 GREB1 GSK3B HACD3 HEATR6 HELZ HLA-A HLTF HNRNPU HP1BP3 HRNR HS6ST3 HSP90AB1 HSP90B1 IARS1 IFNAR1 IGFBP5 IGSF1 IMMP2L INPP4B INTS8 IPO7
IQGAP1 IRF2BPL ITGA2 ITGB5 JMJD1C JMJD8 JMY JUN JUND KAZN KIAA0586 KIAA1549 KIF20B KLHL36 KPNA1 KPNA6 KRT80 KRT81 KSR2 KTN1 LAMC1 LAPTM4A LCOR LGALS3 LONRF2
LPP LRBA LRP11 LSG1 LY6E MACC1 MACO1 MACROD2 MAML3 MAN2A1 MAP3K1 MAP3K2 MAP3K20 MBNL1 MBOAT7 MCC MCM3 MCM7 MDGA2 MDM2 MED12L MEIS1 METRN METTL16 MIPOL1
MKI67 MLXIP MRPL13 MRPL20 MRPS18B MSI2 MSL2 MTCL2 MTDH MTHFD1L MTSS1 MUSK MYCBP2 MYH9 MYL6 MYO1B MYO5C MYO9A NAA50 NAP1L1 NAV2 NCAPD2 NCAPG NCAPH NCKAP5
NCOR1 NCOR2 NDC1 NDUFV3 NEDD9 NEO1 NHS NME1 NOL10 NSD3 NT5C2 NUAK1 NUCKS1 PAAF1 PABPC1 PAPSS2 PARD3 PARK7 PARP4 PCBD2 PCLO PCM1 PDE4D PDIA3 PDIA4
PDIA6 PEBP1 PFKFB3 PFN1 PGCKA1 PIEZO1 PIGB PIK3R1 PIP5K1C PITPNA PLCB1 POLA2 POLE2 POLK POLR1A POTEF PPCDC PPIB PPM1D PRAG1 PRDX4 PRKCE PRKCSH PRKDC PRKRIP1
PROC PRPF3 PRR11 PRR14L PRRC2C PRRT3 PSMD1 PTGES2 PTMA QSER1 R3HDM1 RAB3GAP2 RABGAP1L RACK1 RAD18 RAD51B RAD54L2 RAPGEF5 RARS2 RBM15 RBM28 RBM47 RBMS1 REEP5 RERE
RERG REV3L RFC2 RNASEH2B RNF103-CHMP3 RNF216 RNFT2 RPL11 RPL13A RPL15 RPL18A RPL19 RPL21 RPL22 RPL23 RPL23A RPL27 RPL27A RPL35A RPL37 RPL8 RPLP1 RPRD1A RPRD2 RPS16
RPS17 RPS2 RPS20 RPS23 RPS27 RPS28 RPS3 RPS5 RPS7 RPS8 RPS9 RPSA RRP1B RSL1D1 RSL24D1 RUNX1 S100A14 SAE1 SBF2 SBNO1 SCCPDH SCD SCMH1 SEC31A SEMA3B
SEPTIN9 SERPINA2 SERPINA3 SESN2 SETD5 SF1 SF3B2 SFPQ SFTPA2 SHISA9 SIDT1 SIKE1 SIL1 SLC19A2 SLC35D4 SLC39A6 SLC3A2 SLC6A14 SLC7A11 SLC7A2 SLC7A5 SLC9A7 SLCO3A1 SLIRP SLTM
SMAD3 SMCHD1 SMYD3 SND1 SNRNP200 SORT1 SOX4 SPATS2L SPIDR SPPL2A SPRED2 SPTBN1 SPTLC2 SPTSSB SREBF1 SREBF2 SRRM2 SSH2 SSR3 STAT3 STT3B SUCO SULF2 SUMO2 SUPT16H
SUPT3H SVIL SYT12 TAOK1 TBC1D5 TBC1D8 TBL1XR1 TFF1 TFF3 TGIF1 TGOLN2 THADA THBS1 THOC2 THSD4 TIMP1 TJP2 TLE1 TM7SF3 TMBIM6 TMEM150C TMEM258 TMSB4X TNFRSF12A TNRC6B
TOGARAM1 TOP2A TOR3A TP53 TPD52 TPX2 TRAP1 TRAPPC12 TRIM37 TRIP11 TRMT112 TTC17 TTC28 TTC3 TTF2 TUBA1B TUBB TUBD1 TVP23B U2SURP UACA UBE3D UBL4A UBR5 USP4
VANGL1 VEZF1 VPS35L VPS45 VSIG10 WDR44 WWOX XIAP XRRA1 YIPF4 ZBTB20 ZC2HC1A ZC3H14 ZDHHC24 ZFC3H1 ZFP36L1 ZHX2 ZNF786 ZNF804B ZNF91 ZNRF1 ZRANB3 ZXDC

Down-regulated or lower (497):
IFI27, WBP1L, PKN2, MACF1, ESCO1, PRCC, EFR3B, BMPR2, APRT, GPR137, RTN4RL1, PSME1, MCCC2, EPB41L5, CHD6, UGDH, KRIT1, MARK3, CHTF8, EPS15L1, MUC16, MYB, OSBPL10, PUM2, ULK4,
ZNF277, ZNF791, MLLT3, LRSAM1, PDSS2, NPEPPS, TET2, TET3, PSPC1, CCDC125, ANGEL1, SENP6, PPP2R5C, HIVEP1, SMG7, LRP1B, SLC38A1, EMP2, KRT19, KDM2B, CADM1, EVL, TM7SF2, PPM1H, NPC1,
LUZP1, GATA3, HEATR3, KITLG, TRA2A, ADCY1, LDLRAD4, SLC30A5, E2F6, PLEKHA6, DIP2C, CTBP2, KANSL1, SPATS2, TPM3, ATP5PD, ZNRF2, GNA11, SCAF8, ELOF1, HSPB1, TK1, SASH1, RUSC2, RFWD3,
N4BP2L2, UBE4B, APBB2, NT5C3A, HDGFL3, FLOT1, MALRD1, KMT5B, HNRNPAB, DEPTOR, DLGAP3, DNAJB6, SHANK2, RNF130, RMND1, KDM4B, CTNND2, TCF25, FNBP1L, PUM1, RPLP2, CDK17, GSE1, VTI1A, TXNIP,
TGFB1, SEMA3C, WASL, ILRUN, PDXK, YWHAZ, GSTM3, GRN, UBAP2L, MB21D2, MZT2A, SRGAP2B, NOS1AP, MGAT4A, PTBP1, AVL9, SYT1, LATS2, COX7C, HAGH, PTPRF, RECQL5, PPP6R2, ARB2A, PTEN,
SMG1, PARD6B, COP1, MLLT10, TAF3, HIF1A, H3-3B, NRCAM, AP3M1, RPL28, PKM, ZMYND11, LMBR1, ZNF609, PTPRG, FRYL, NFAT5, FRS2, HMBOX1, POLR2L, PREX1, TM9SF2, PLXDC2, CLASP2, PDCD4,
DOCK6, RBM8A, SUN1, SFXN2, GPR137C, NCOA2, MIB1, NECTIN2, PATJ, DENR, LIN9, SYAP1, SGPP1, ABL1, YAP1, LCORL, DOCK4, APPBP2, PA2G4, QTMAN, RBL2, NDE1, ESYT2, BCAS4, RCOR1,
ARFGEF1, TRAM2, ITFG1, KAT7, SEH1L, DEK, LONP1, PDS5B, ZNRF3, UQCR11, TOM1L2, RNF213, DCDC2, CHLSN, CDC42, GHITM, PPP1R10, EPS15, FBXL20, H2AJ, HSP90AA1, KIF13A, TOP6BL, ARPC3, SKP1,
STARD10, MAGED2, RB1, BZW2, RABGAP1, BRCA1, ATP6V0E1, TMEM132A, SLC38A12, SLC25A29, UBN2, TAF7, NRBP1, GPATCH8, LRIG1, PHACTR4, IFI6, TMEM64, GTF2IRD1, ULK1, UBB, CPA6, STAT6, EEF1A2, TEAD1,
PDE8A, DHDDS, NF1, GPRC5A, PPM1B, SLC25A1, RNF24, DHX15, ZNFX1, GAPDH, MAGI3, USP11, ADAR, STAT1, TPT1, DNMBP, RHPN2, JUP, NRG3, ITM2B, TMEM54, ZNF217, GLCCI1, TRMT2B, ISOC1,
NCOA3, NOB1, SRGAP1, SLC35E1, TNPO2, AKAP13, SH3RF1, HAUS1, KPNA3, SLC24A3, SNX24, KAT2B, PPHLN1, PPP6R3, ITPRID2, BIRC6, PBX3, PPIF, UBR3, BRWD1, RBM39, MIPEP, GGA2, LITAF, FKBP4,
CLIC4, PSMD6, CLPTM1, ASTN2, EP400, PTPRK, TPM4, ERC1, GNGT1, RHOBTB3, IL13RA1, KLHL24, BAG3, MYO16, PHC3, TBCK, FMN1, ZFHX3, KDM7A, NRIP1, XXYLT1, GAN, SCARB2, HECTD4, YY1,
ZSWIM6, ARHGAP24, EPN2, GNAS, THOC7, NR2F2, CTNNA1, RALGAPA1, PIK3CB, FBXO11, PCYT1A, CDH15, RPS18, ERBB4, EZR, F11R, HS6ST1, FLNB, CPEB3, SPAG1, ADAMTS19, TAGLN2, ZNF800, SLC39A11, TRIM33,
HERC6, ANKRD28, CEMIP2, ECPAS, BCL2, EXOC6B, PPP1R12A, RAB25, DIP2A, CNKSR3, IGFBP4, BTBD7, RAB31, DTNBP1, FREM2, P2RX4, UBE3A, UIMC1, ZZZ3, CREBBP, AMZ1, FGF12, KLHL28, TMPRSS4, USP9X,
RBM4B, MAN1A1, ZNF431, LARGE1, RNASE1, SEC24C, KAT6B, MCTS1, ADARB1, VGLL4, CXXC5, SMURF1, SRPK2, KIAA1671, PARD3B, STX5, CENPN, ARID4B, EIF3G, PPP2R3C, BAZ2A, ESR1, PITPNC1, KRT8, ATP6V1E1,
ATP6V1A, PFDN4, USP3, HEXA, GFRA1, EIF2AK1, PPP2R5E, RPS6KB1, TBL1X, DNASE1, MPP2, MICU2, LMAN1, CRIP2, NPNT, MORC2, ARID1B, USP36, TANGO2, RNF150, GREB1L, CA2, UBE2E2, EPHA7, RNGTT,
WWP2, RUFY1, H2AC6, DIDO1, HIPK1, GNAQ, VDAC2, LLGL2, MACROD1, EIF2AK2, SCD5, ZNF654, CSNK1D, JAK2, ITPR2, ACTN4, PILRB, SEPTIN11, GATAD2B, BTBD1, TMOD3, LSM14A, TSC22D2, HMOX2, DDX46,
GPC6, TRPS1, NOTCH3, AARS1, PPP3CA, ENO1, SELENBP1, SENP5, SLC25A5, PGR, PALLD, UBAP1, YWHAB, YY1AP1, MARCHF1, FBP1, CCT7, TACC1, MPP7, BMPER, TPD52L1, PMS2, UBE2H, MECOM, SETD2,
SMARCC2, ISG15, RAB40C, CALCR, RREB1, CORO1B, ATXN7L1, STC1, COX6C, PPDPF, CFDP1, GTF2F1, NHERF1, MEGF9, CACNG4, NOTCH2, HIP1, NSD2, MROH1, SF3A3, ARL6IP1, TMEM164, MAST4, RASSF8, USP32,
AKAP11, GRHL2, ARID3A, PTK2, PCDH7, NEMF, GPD1L, MEF2A, GLE1, KMT2C, VEZT, NFIB, MYO1E, RPL7A, ABCC5, ATOSA, DNAJC1, SLC44A2, EEF1D, CCDC170, ZDHHC20, ZMYM4

Gene set: MCF7 NILOTINIB 10UM 24H
